CRCGN015_HEPG2_48H:H01
Homo sapiens, Harmonizome dataset Carcinogenome Chemical Perturbation Carcinogenicity Signatures

3,3'-dimethoxybenzidine.2hcl 101.47 um perturbation at 48 h in HEPG2 (Carcinogenome)

Set type: small molecule perturbation
Association: gene-small molecule perturbation associations by differential expression of gene following small molecule perturbation
Measurement: gene expression by L1000 assay

Increased expression (1000):
TRIB3, PIK3CA, CHN1, TRIB1, AIPL1, SSTR4, EGR1, KISS1, EMILIN2, SARS1, PRSS16, ARHGEF2, A4GNT, ANKS1B, OR10H3, MOCS1, IL4R, CACNA1C, OR3A3, IL36R, FAM90A1, CRYBA4, GTPBP2, TRIM13, KIAA0319,
LRRN2, KCNA10, KCNK13, TREH, NMBR, NFKBIL1, H2BC21, NPAS1, MAPK12, S100A5, CELA2B, CDH9, SORCS3, CALCR, ZBTB22, NR2E3, CTSL, KIF26B, CAB39L, CLDN14, H3-4, CARD14, CCL24, GPRC5D, CHD6,
DAGLA, DNAI4, SLC27A3, CAMTA2, MAP3K20, GPR37L1, FPR3, GHRH, ADRA2B, ZBTB7C, SBDS, DFFA, MYH4, MARCHF1, GUCY2F, SLC34A1, MMP23B, SPATA17, FUT1, PRRG3, ICAM5, HTR2A, B3GALT5, GJA3, TAS2R13,
PLA2G2F, IFNW1, GPR68, PRKCE, ADCYAP1, PHF13, HCN4, SLC6A9, CHST4, PSORS1C1, PDE12, BRSK2, PRDM9, PRAMEF10, PLA2G7, DNAAF8, PDE6B, CABP2, FICD, MC3R, FAM13C, C2CD2, FFAR3, FSHR, CAPN11,
LBX1, PNLIPRP1, IL15RA, OR7A10, C5AR2, ZNG1A, POU6F2, CDKL1, ST8SIA3, KCNC4, GHSR, TRHR, EIF5A2, LINC02210-CRHR1, PAOX, STIM1, KRTAP2-3, IQSEC2, AMHR2, MYH1, FGF22, ST7L, FRMPD4, LARP6, PLP2,
MMP27, CNKSR2, TPSD1, PSG2, DGKB, NCF2, ADGRB1, KCNE1, ADAM21, ZFAND1, PTPRN, PALM, FGF21, CLEC5A, GPR75, NPVF, NFATC4, CASS4, GMPR, MPPED1, PLAAT2, DLX6, CMKLR1, PRAMEF13, PMFBP1,
SPIN2A, GFRA4, MRPS18C, FAM204A, MSH4, PITPNM3, ARHGAP22, OR11A1, ALDH3B2, BCL2L13, GRM5, IL37, LGALS13, OR1E1, IMPG1, SLC1A7, OXT, E2F2, SQSTM1, B3GALT2, UGT2A1, AGTR2, NPY4R2, SLC2A4, AMPD1,
TRIM49B, ONECUT1, GPR85, SARM1, SYN2, IAPP, OR2F1, LINC02854, CFAP43, VSX1, HSPB3, TESK1, BARX1, EMX1, MOB3B, KCNG2, DLGAP2, TRPM2, MMP17, PACSIN3, RPS6KA2, GRM7, ADGB, RPS6KA6, CABP1,
MILR1, GNAT2, FAABTP, TIGD6, CETN1, PCDHGA9, OVOL3, MMP2, NHERF2, PPIAL4H, MPIG6B, ASIC4, PHF24, NR5A1, CIAO3, PTPRT, CNTNAP3B, SLC30A4, VPS33A, TREML2, NACA2, ANO2, NXPH4, KIR3DL1, APOL5,
USP29, TSBP1, GRIN2B, IL25, ARSF, TTC22, GCM2, ASCL2, TRPC3, SLC6A5, PRKCG, VENTX, CYP17A1, GPR27, FGD2, GRIK4, CHRM4, FAM76A, SIGLEC9, KALRN, WBP2, GNAT1, MAPK4, CLXN, DOP1B,
TMEM265, SLC5A2, IER3, CNTN5, CD86, YIPF4, SCN4A, GJA9, H2BC3, TANC2, PF4V1, FN3K, TAC3, SPACA1, OR12D3, TXNRD1, CCDC144A, BICDL1, SLC7A4, APOBEC3F, CCDC33, H2BC17, FAM135A, ZNF613, AKAP5,
PBOV1, TP73, ZNF81, RASL10A, PRAMEF12, S1PR2, MLNR, ACTN3, CACNG2, DOT1L, TSSK1B, CHRNB4, ADAM29, ADRA1B, ZNF250, CHAC1, PARD6A, FMNL3, GFM1, IL22, TREM2, OR10J1, MYF5, MSRA, GPR63,
KNL1, KRTAP9-9, ARL15, GLRA3, JHY, KRT32, VPS16, NIT1, PAX4, SCN8A, BEAN1, FEZF2, SSX1, PDE4A, TEX12, IL20RA, MRAS, TTYH1, IFNA7, SCRT1, MEAK7, TAB1, NPHP1, H2BC15, TEX13A,
TXNL4B, ADM2, RFPL1, DNAJC28, WDR13, CYLC1, SLITRK2, CELA2A, DDIT4, CD101, KIF24, OMP, OTUB2, ANKRD34C, ARHGEF38, POU1F1, HOXB8, SPOCK3, ATF3, PPARGC1B, EPHB2, SSTR3, CAMK1, OPN1MW3, CRLF2,
CAMKV, SCN3B, LIN37, FGF20, ANKRD6, RGL4, PLCH2, EPN3, ZNF80, MORC1, HRH2, KCNJ9, NCR1, ELMO3, CKMT2, PAPOLB, NCAN, MKNK1, MYO3A, IFNA8, PDZD7, SPATA1, KDM5C, ALX3, GNRHR,
DNAJC17, RAD21L1, ATOH1, MTNR1B, SOX1, FOXD3, CDK20, OR5I1, RNF17, ZNF221, RAB40A, SYT13, LIN7B, SPICE1, TAS2R3, FLNC, TRIM3, NECAB2, IL26, SURF2, MAG, INS, PCDHGA11, FSD1, HSFX2,
KLRC4, KCNB1, ZFP36, BRS3, DIO3, ZNF415, MAGEB3, INSL5, MATN4, ACOXL, ADCY2, CRX, DNAH6, GPR50, CPA1, CAPN9, PTTG2, ZNF74, TAS2R1, IFT74, OR2J3, MGAM2, PDE6C, BTG4, CRYBB1,
AGBL3, PKD2L2, MAGEC3, PTGDR2, TULP1, COLEC10, PCDHB8, NARS1, TSSK2, SPSB1, FABP6, CDKL5, BTC, POU3F4, CAMK2A, IFT27, PCDHA6, HOXB1, KERA, WNT7B, SPINT1, NT5E, SLC25A30, EXOC6B, ZNF225,
JPH3, MCHR1, CBY1, PRR36, HOXD12, GALR2, RRH, SYT5, HECW1, ADAMTS12, CRYBG2, KRT83, BDKRB2, LRRC49, CRYBA2, NECTIN1, SMUG1, ARHGDIG, TRPC7, ADAM18, POM121L2, CDCP1, ARMCX4, HYI, GTPBP10,
KCNA1, GPR173, ULBP1, KLK15, RXFP3, MOGAT3, PDYN, HES2, VTCN1, RUSC2, CELA3A, AIG1, CACNG3, NPBWR2, OR2J2, ADAMTS20, FBXL7, STYK1, LAMB4, ADRB1, SLC5A4, REM1, WARS2, SOX30, GPR15,
KCNH6, OR3A1, SLC4A3, ZNF780B, MYH14, TACR3, GPR162, RSPH14, ZBTB7B, H2AP, SPATA31A3, GPR17, HRK, LRAT, PITX3, CBARP, RGL2, GAN, PPIL6, SPAM1, CYSLTR1, PAX1, KIR2DS4, SEMA7A, RBPJL,
IFT54, CHRNA10, ZNF674, AANAT, SIGLEC8, CARS1, DDX4, H4C7, LHFPL2, KCNJ4, OR1D4, PRDM12, TAS2R7, NOX3, EPHB6, OCM2, MAGEA8, TMEM184B, RAB27B, SLC5A12, OR2B2, PRRG2, CMKLR2, GCG, KLRF1,
CFAP68, ALOXE3, HHLA1, NABP1, SCRN3, NXPH3, CARD9, DIPK1A, SCNN1D, OR2B6, EPHB1, NHERF4, SHB, NOTCH3, PCDH11X, ETV2, ADCY10, ATP11B, PHF14, HCRTR1, POU2F3, ARSD, PID1, NTN3, KLHL1,
PNMA3, H2BC6, UPK2, GDAP2, PPOX, EFNA2, ZNF585B, ATP1B4, PPEF2, MAP3K7CL, RUNDC3A, FGF12, POU4F3, PSG5, FOS, PRMT8, CD200R1, CLEC10A, APOBR, GABRG3, UNC13A, WNT2, CLEC4E, LYPLA1-TCEA1, TSHB,
CD22, SLC15A1, KIF25, SLC52A1, CSDC2, FCGR3B, ZBTB3, STAM2, TMEM223, FOXN1, IFNA5, PLA2R1, SLC22A2, LRRC42, JOSD1, PTPRU, CCDC121, ELOA2, CDH20, INSRR, SSTR5, FSCN2, TMEM59L, TMEM53, CHRNA1,
ATP8B3, ZNF507, P2RX3, IFT70A, TRIM11, NR4A1, LRRTM4, CTAGE1, ZNF157, CASQ1, OPRD1, GRIK3, PDHA2, PTK2B, GIPR, GNG3, VAC14, FCER1G, RHBDF1, TCP10L, IL10, LMX1B, LY6G6F-LY6G6D, JCAD, TCF20,
MFSD6, CSHL1, CCT8L2, FBXO24, AGPAT4, SLC22A6, CRYGA, DTX3, OR10H2, GRPR, SPTBN5, MROH9, NEUROG2, KRTAP5-3, NUDT2, PRH1-TAS2R14, OR1A2, SLC7A10, TSPAN2, HRH3, PRSS50, FCRLB, PNLIPRP2, GK2, MCF2L2,
MTMR7, PRKAR1B, PLEKHH3, OPRL1, MTRF1L, SLC28A3, SLC22A14, FAM246A, GCNT4, GBX1, ADAP1, STOML1, SCGB1D2, RAPSN, KCNJ6, TMSB4Y, FZD8, ZNHIT2, INHA, CATSPERH, DOC2B, AKAP3, AK5, GUCY2D, TLL2,
GPRIN1, GSC2, NRDE2, FRRS1L, FGF23, B3GALT4, PEX6, RORC, UPK1A, SNX15, TPH1, RPE65, CNTFR, LCOR, DNAJA3, LOC102725023, FOXB1, WRNIP1, TLR8, LOC100996750, SEMA6B, PSG3, ZFYVE9, MMP25, PFKM,
IFT140, DRD3, PAFAH2, SCGB2A1, RFX3, MAGEB4, FPGT, PDCD1LG2, DRP2, KCNJ3, NPFFR1, SNCB, ZFR2, LHCGR, KIR2DS2, TBXA2R, TRPC5, KCNV1, DUSP28, SACK1E, MAU2, GAD2, ZNF835, PICK1, TGM5,
ZNF239, IFNA1, KCNQ4, NPY2R, PHF1, CDX4, OR2W1, BNC1, TNFRSF11A, TRPC6, CLUL1, GPATCH2L, DNAH2, CYRIA, SUSD4, XPNPEP2, KCNIP1, LRRK1, KCND2, CCT6B, CYLC2, TIMP2, APOBEC3G, NDUFAF5, PEA15,
ADRA1A, PDE10A, CUL9, PNLIP, TPST2, BFSP2, ADAMTS8, B3GAT1, KRT35, CYP26A1, ZNF234, BCO1, AMELX, NIPSNAP3B, STXBP5L, TCEAL2, SH3TC2, GPR132, HPSE2, OR2F2, PARP11, ZNF407, NYX, MYO16, AP1M2,
CACNA1D, GRIN2A, HOXD3, UGT1A8, STEEP1, TSGA10, RAB40C, NOX4, CFAP46, LRIT1, CHST1, SLC9A3, SEMA3D, VPS50, ANP32D, IRF6, ZNF557, MTNR1A, HESX1, RAD51B, RLN2, RAX, CSRNP2, FOXP3, PRKG1,
USH2A, MYH13, CACNA1E, ADORA1, TM6SF1, GH2, DPEP1, PKDREJ, RASGRF1, SEMA3E, MAPRE3, MYO15A, DIPK2B, HTR1B, DOC2A, OR7E24, TRIM49D2, ADAM9, DNAI2, FGF8, SNAP91, CUZD1, LMAN1L, SLC13A1, SPAG8,
GABRA4, PSG6, EYA3, THSD4, TMOD2, ZNF141, TRAPPC14, TBX6, THPO, SERPINE1, BDKRB1, SLC22A13, TDRD12, P2RY4, IL13, S100G, GUCA2B, KRT37, MEGF6, GSTT2B, SPRYD7, TLR1, ZNF749, XIAP, DUSP21,
TSHZ2, HOXA3, TULP2, IDO1, KCNS3, OTUD7B, PLA2G1B, PSG7, CHRNA4, RFX4, ZMAT5, SPATA6L, PRKN, XCR1, FOXE3, CCPG1, CCKAR, PIK3R5, GARS1, PRICKLE3, NOL6, FCGR2B, TAF13, ANKMY1, ANGPTL2,
PTPRE, AMELY, GJA5, IFNA16, DRD1, PLA2G4C, FMOD, CDH12, NOVA2, MAGIX, TAAR5, DNAJB5, RYR2, GSG1, RGS16, RNF115, MTUS2, ASXL3, SYNPO2, RTCA, RHBDL1, PLA2G4A, PSPN, CRB1, PSG11,
FASLG, RLBP1, ASMT, SEMA4A, SLC15A3, PPARA, LILRA5, LILRB2, ACE, KCTD13, SPTB, SHH, ZNF549, RNF39, FSHB, TSKS, CCRL2, TAS2R4, SEPTIN5, KLF8, IFNA21, GABBR2, ARHGAP8, SIGLEC7, TSPO2,
KLRD1, CLPS, PDCD1, OPN1SW, GPR137, ZNF701, MSTN, CLDN8, P2RX2, STON1-GTF2A1L, ABHD8, RPL10L, NCR2, CHIA, TMEM8B, RASSF9, TNP2, MAPK11, PCDHA3, RIMBP2, MED31, DLX5, AP4E1, LRTM1, LRP1B,
CHRNG, KCNH1, CACNG1, ABLIM3, SLFN12, GRIA3, DENND1B, TEF, B3GALT1, PIWIL1, EMC10, EXTL1, NPL, TAAR2, ZNF362, CIBAR1, SLC25A31, ROGDI, EPS8L1, SLC22A17, SCT, F2RL2, TMEM40, G0S2, SLC9A2

Decreased expression (994):
RPS4Y1, ALDH1A1, HMGA2, MCM3, APOH, APOA2, KIF20A, CCNA2, TOP2A, PSMD10, PLK1, TARBP1, B4GAT1, PROM1, BIRC5, MCM10, DLGAP5, EZH2, PROS1, CDC20, TPX2, KIF4A, KIF14, EPB41L2, STMN1,
HMMR, HSP90AA1, ASPM, IARS2, HJURP, CD320, ORC6, TROAP, CCNB2, PARP1, CENPA, PTTG1, CRYZ, MYBL2, CENPE, ARL6IP1, HNRNPM, ODAM, CDK1, CASP7, CDCA3, SHCBP1, CDC25B, ASF1B, PMPCA,
SPDL1, NELFCD, ACTG1, CDKN3, PCNA, MGST2, AURKA, KIF15, MCM5, AKR7A2, TTK, EXO1, PABPC1, KIF11, SRSF2, DHFR, SEC23A, KPNA2, DDB2, SUV39H1, HADH, XPO1, DTL, TACC3, MPHOSPH10,
RBM14-RBM4, GINS2, NUP62, SH3D19, POLR1A, FDFT1, SRSF3, PRC1, UBB, CSE1L, MKI67, ADI1, LBR, MAD2L1, NAP1L4, IDI1, TM9SF2, CTSC, PCLAF, HSPE1, LMNB1, RPS15A, TIMM13, SPAG5, ALDH9A1,
FKBP3, PEBP1, PECR, JADE1, ATAD2, NCAPH, NELFB, PSRC1, HSD17B7, CDCA4, NT5DC2, RBM4, MIS18A, KIF18B, CPVL, CCNB1, NNT, SESN1, ANP32E, H2AZ2, DHX29, SLC7A6, CCNG1, ALG9, UNG,
HSD17B10, CKAP2, GLT8D1, CDK2, MRPL12, DCK, UBP1, RPN2, DSN1, NME4, H2AX, HIBCH, GTSE1, FBXO5, RPL36AL, MAGED1, SLC37A4, GMDS, LGALS3BP, AHSG, ATP6V0E2, NDUFB1, ZMAT3, VRK1, RNASE7,
TDP1, FEN1, SOAT2, SLC5A6, PM20D1, TSPAN4, DHTKD1, REV3L, AKT1, POLE2, MRPS2, NPR2, CNNM3, SERPINA7, SPC25, RPS6KA3, C5, EI24, HMGCS1, GGH, RPS7, PTMA, ZNF281, NCAPD3, COL9A3,
TRAM2, ABCF3, TTC31, RNF144A, AKIRIN1, HNRNPA2B1, UTP3, HACD2, DONSON, TMEM97, ANAPC1, EMC8, COX5A, SEC13, SS18L1, NUP93, NFKBIA, TRIM28, CSK, GTF2H2C, LANCL1, DNMT3B, ARGLU1, DUT, ETFB,
GSTA4, KIF18A, POTEF, MRPL23, CDCA8, NPY, QDPR, RPL11, RPL27A, NDUFC1, PPP1CA, KIF23, RACGAP1, ANKRD17, HNRNPH2, TUBA1B, RPS27, PPIA, FTL, CRK, RPL35, THOC2, ABCE1, ZNF384, PNN,
BCAS3, MTHFD1, HNRNPR, PAFAH1B3, HMGCR, PUM2, NCAPG2, NDUFB3, SLIRP, HEATR1, MBNL3, DUS1L, TRIAP1, CEP76, UQCR10, BCLAF1, ZNF207, PDIA5, HMGB1, RELN, PGM1, CHEK1, RETSAT, CRTAP, XRCC5,
EML4, NUP210, CENPN, TUBA1C, UBC, NDUFA1, NEK2, RPLP1, ZNF443, F2R, TOP2B, PSMA3, LIME1, CTR9, PRPF8, CNOT9, AGBL5, PLAC8, COMMD3-BMI1, SIAH2, RBM25, MYCBP, TMX1, DBF4, CHRNA5,
LSM3, HLTF, IQGAP2, MAP4K4, TRIP13, CFI, ASCC3, VKORC1, MFAP1, RPS3A, ZBTB11, CAPRIN1, TUBB4B, FKTN, EIF5, STAT3, UXT, PFAS, ASPSCR1, TMA7, ABCB6, RPS26, BTN3A2, AKR1D1, SORL1,
BRCA1, PDLIM1, RFC3, NFKB1, HELZ, SMC4, PGRMC1, EIF4A3, AHCY, SRSF1, CD99, NASP, WDR82, LSM7, RPS19, GLRX5, SPOUT1, RAB4A, PRPSAP1, SEMA4D, MCM7, B2M, SLC2A4RG, PDE3B, UBE2G2,
DDX3Y, KDM1A, POLA2, OIP5, ZWILCH, HLF, GTF2H5, FIRRM, UQCRC2, TPGS1, PHACTR4, STARD7, PIK3R4, COX7B, RPS27A, ATP5PO, LYSET, NID2, TOR1AIP1, RPL39, ALDH18A1, EEF2, CD164, DHCR7, NOAZFP,
CTCF, CHCHD7, KDM5D, PAXIP1, LDLR, PRDX4, SLC27A5, SRMS, PCBD1, SCAF8, COCH, DNAJA1, PCYT2, CDC45, H3-3A, ARL6IP5, PLIN3, ICAM3, NDUFS5, CETN3, ADGRA3, SLC27A2, RPS17, EED, PSME2,
PDSS2, EEF1A1, STOM, ZNF106, LUC7L3, LAMC1, CALM2, RAPGEF6, CLUH, MTARC1, RPL13A, ERAP2, SFPQ, PSMG1, SRSF7, HNRNPDL, BLM, RDH11, DYNLL1, EXOSC9, TRA2B, NUSAP1, RBM42, PSME1, UBE2C,
CARHSP1, SHMT1, CKS2, CDC6, CDC25C, PGAM4, NOL11, SPPL2A, RPS10, GAMT, APOA1, RPL9, HMGB2, HAUS4, PPIG, STX16, SMIM10L1, S100B, DCPS, ERLIN1, FANCI, DCP2, CSTF3, RPL30, RTRAF,
USP1, SERBP1, DEXI, NUP160, ATP5MG, PPP2CA, SNRPF, PHF10, LCAT, PDLIM2, NUDT15, TOMM70, TIA1, PRPF39, FAAP100, MCM6, LAMB1, BST2, COG7, SMARCA1, FOXM1, MDH1, COG4, RPS23, ESF1,
NUBPL, CASZ1, RBBP4, SELL, RPS27L, GGNBP2, NAT10, REEP4, RAB33B, CFAP20, PPM1D, C1GALT1C1, GRSF1, RPLP0, NCBP2, ATG9A, RPS15, METTL9, ARCN1, RPL18A, GAA, RHOB, POGLUT2, KRT10, KANSL1,
POLK, RPIA, PRPF4, RPS8, JPT1, CDH2, GNAS, RPL12, CTPS1, GPX3, RPL23A, HIRIP3, CHSY1, STIL, MIS12, LIN7C, SH2B1, GPC3, IL6ST, UTP20, RPL36A, PRPF38B, TSPYL4, MAP3K4, CNRIP1,
CDR2, ANP32B, POLA1, STARD13, IKZF5, SPOP, LYZ, ITIH2, RPL3, RPL18, TBC1D4, EDF1, RPL19, COQ2, S100PBP, FABP1, DTYMK, RPL34, SCML1, TK1, DNA2, RPS24, ADH5, PALS1, PIMREG,
DCPH1, BZW1, CHAF1A, NCAPD2, SNX5, DDX5, SYNE2, RPS29, NFATC2IP, LOC112694756, BTBD3, ELAVL1, YWHAB, ZDHHC24, PYGL, NOLC1, HSD17B12, RPS13, TSR1, HMGN2, SLC25A40, TTF1, SSR1, PIGF, RFX7,
GPHN, GID8, RNASE4, TF, RPL41, AGMAT, EIF5B, PUF60, CNPY2, TXNDC5, MED4, WDR12, GPS1, MRPL3, HNRNPD, DDHD2, MZT2B, UBR7, SYNCRIP, GOLGA8A, ZBTB24, QPRT, LRPAP1, PLOD1, TM9SF1,
SAC3D1, MARCHF7, URM1, SEPHS1, HNRNPF, TEFM, P3H1, C2CD5, CEP43, MYO5C, TYR, TGFBR2, RPS4X, SCAMP2, TRMT5, YTHDF2, DCTN5, RPS18, RBBP6, RBM39, POLR2L, CHPT1, IBTK, PCF11, CSTF2,
RPLP2, OXSM, BUB3, BORA, ARL5A, SPTBN1, RIOK2, ASXL1, ZBTB25, SNRPD2, MPHOSPH9, SERPIND1, MZT2A, EHBP1, RRS1, GTF3C4, NAA16, TPST1, CKAP5, RPL6, ASB7, KHDC4, FKBP14, MRFAP1L1, LRP5,
CSTF1, U2SURP, CPB2, LIPG, RAD54L, SIX1, TUFM, SUSD6, DNAJC9, TMEM185B, SEC61A1, THAP11, BUD23, LRBA, CHKA, COMMD1, TGFBR3, TFB2M, ZNF134, RMI1, CEBPZ, MICA, EIF3CL, MEPCE, MSMO1,
GPX7, SLC2A8, BNIP2, HACD3, TSLIG3A, KDELR2, SNRPA, CAPN7, EIF3I, TOMM6, TSPAN6, UQCRH, BDH1, PISD, ENOPH1, UCKL1, BMP4, EIF4E, KIF2C, RCOR1, ZMYND11, CHEK2, ARHGAP17, PSMD1, PIPOX,
FAM20B, MTERF3, CAPZB, TARBP2, PTGES3, UPF2, EMC6, ZGPAT, TMT1A, LAS1L, FAM53C, SMC6, ATP5ME, SEPTIN8, SASH3, CEP85, HACD1, UQCRFS1, COQ3, UGGT1, POLE, NIP7, SLC17A9, MSL2, SLC47A1,
CHURC1-FNTB, CYP51A1, CLK4, CASP8AP2, RBMX, DDX46, ERH, ASDURF, ALDOC, ATP5F1E, KIFC1, CCT3, ATP1B1, DCXR, RPS2, PTDSS1, CHCHD3, NAA15, GMPPA, MDN1, TFB1M, ESD, YY1, LRIG1, UBE2NL,
DEPDC1, FASTKD5, ASGR2, IPO5, HSPA5, LAMA5, AFG3L2, PHYH, NDC80, ELF2, RPS6KB1, CENPF, EIF4G1, TACC1, TRIM44, HSP90B1, PRR11, TSPAN13, GPATCH8, MAGEA12, TAF9B, TMEM135, DECR2, MLANA, CXADR,
MAPK6, TMED3, PRDX1, ABCC2, YTHDC1, TSPYL1, SCD, COASY, RPL7A, PRP4K, PAICS, WDR33, SNRNP25, CRYL1, ACOD1, MAGT1, TMEM11, PURA, HNRNPA3, SLC35H1, ATP5F1D, ZMPSTE24, ATP5MC3, CLPB, TFDP1,
REST, TOP1, DAAM1, ABCG5, RPS21, SLC25A1, YIF1A, C4BPB, HNRNPL, ZWINT, LLGL2, FN3KRP, UBE4A, CENPM, SRPRB, RPA3, MOGAT2, BARD1, TLCD3A, PARP4, FERMT2, P4HB, MDC1, GYS1, SREBF1,
SMPD4, LPIN1, GYG2, LARS2, ATP1A4, PARP16, FNBP4, COX7C, BLMH, RPS5, ZNF512B, TPT1, SEPTIN6, HMGN3, SUPT16H, ATP5MJ, ATP5MF, RPL38, NUP133, RPL36, RBM10, NIPSNAP1, NACA, ECH1, CEP55,
RPL21, ECHS1, SREK1, NEDD8, IVD, MTIF2, TNFAIP3, ANKRD40, CCT4, SLC41A3, C1QTNF3, CAPNS1, CYP1A1, SLC35A5, IGFBP2, SNAPC1, MRPS7, MSL1, PLCXD1, PHB2, PTBP1, ALAD, TUBD1, PBK, SET,
AAR2, SARS2, COX6B1, TTC28, PPP1R8, SPTAN1, RLIM, GEMIN2, PLCG1, PEX11B, MAPKAP1, MAP4K1, CBX3, TIMM8B, MTTP, TIRAP, ABT1, DHX15, NLRP4, AAAS, RDX, GLDC, IPO4, GEMIN4, MLEC,
NREP, SRSF6, PRKCZ, LIPT1, HDAC1, PLK4, FASTKD1, ATP5F1B, DUSP9, PARP2, SH3BP4, DNASE1L3, NDUFB11, HNRNPA1, SLC25A3, SON, IFITM2, MRGBP, ASB9, PSMD6, CCND1, B3GAT3, XPC, UQCRC1, ATP5PD,
PNISR, TNIP1, F5, MAN2B1, WDR1, ARPC5L, ELP5, YIPF5, USPL1, GLB1, DAG1, ZNF329, RRAGA, ARMC6, NCOA4, G3BP2, KIF1B, ERCC6L, RPL4, CSAD, BAZ2B, RPL28, TCERG1, TPR, PPT2,
NAGPA, MSX1, GCSH, RPL37, MKRN2, ENDOG, PALB2, MAP3K1, PHB1, LDHA, TUBA1A, HLA-DRB4, RPL7, LDLRAP1, PRKCB, SCARA3, AMBP, PAAF1, HPD, WWTR1, DCLRE1A, NUDT1, CENPU, PHACTR2, DNAAF2,
SIRPG, RPL27, PLAGL2, GALNT2, PIP5K1B, ATP5F1A, EIF4H, RPS25, DPAGT1, SHQ1, RRM1, SULT1A2, PGC, COX6C, ATP5PF, SDHD, MAP2K3, RPL22, PDHB, TSPAN8, EIF3B, JPT2, TMEM168, SORD, HYAL2,
LNX1, ERI2, MTUS1, NHP2, GTF2E1, GRB14, NOP56, SUZ12, CHMP6, CCDC86, WDR43, TIPIN, RPL17-C18orf32, COX5B, MARCKSL1, GOLGA4, H1-10, PUS3, NUP85
